LJP008 HEPG2 24H-mocetinostat-3.33
Homo sapiens, Enrichr library LINCS L1000 Chem Pert

Set type: genes differentially expressed after treatment with a drug or compound
Resource: https://clue.io/

Up-regulated or higher (132):
ABCC5 ABCG1 AKAP12 ALDOC AMIGO2 ARHGAP32 ARL6IP5 BAMBI CAV1 CCL18 CD81 CD9 CDC42 CDKN1A CDKN1C COL15A1 COL1A1 COL3A1 CRISPLD2 CTBP2 CTNNB1 CTR9 CTSZ CYP1B1 DNAJB9
DRC9 DSE DUSP6 EEF1A2 EHF ELK3 ENAH EZR F13A1 FADS3 FCMR FOXO4 FUCA1 FZD2 FZD6 FZD7 GALNT12 GOLM1 GPR137B GULP1 H1-2 H2AC6 H2BC12 H2BC12L H2BC5
HERPUD1 HMG20B HSPA6 ICAM1 ID2 IGF1R IGFBP3 IGHM IGL ISOC1 KRT17 LBH LDHB LGMN LIMCH1 LITAF LRP10 LUM MAP1LC3B MAPKAPK3 MAPT MBP MCL1 MFAP2 MLF1
MLXIP MME MOK MXI1 NR2F1 OLFM1 OLFM4 OPHN1 PALLD PDK4 PFKM PHLDA2 PLA2G15 PLA2G2A PLAT PLPP2 PMEPA1 PNMA8A POSTN PRKAG2 PRKAR2B PSPH PTPRE QPCT RAB4A
RARRES1 RCAN1 RECK RIMS3 RPS6KA1 RRAD SAT1 SC5D SCD5 SCPEP1 SERINC5 SFRP4 SLC1A1 SLC26A2 SLC27A6 SLC39A6 STOM STXBP1 TNFSF10 TPD52 TPM2 TUBA1A TXNRD1 VIM VWA5A
WASHC4 WNT5A XIST YPEL5 ZBTB35 ZMAT3 ZSCAN18

Down-regulated or lower (68):
- ABAT (4-aminobutyrate aminotransferase)
- ADI1 (acireductone dioxygenase 1)
- AKT1 (AKT serine/threonine kinase 1)
- ALDH2 (aldehyde dehydrogenase 2 family member)
- BCAT1 (branched chain amino acid transaminase 1)
- BDH1 (3-hydroxybutyrate dehydrogenase 1)
- C2CD5 (C2 calcium dependent domain containing 5)
- CA12 (carbonic anhydrase 12)
- CA9 (carbonic anhydrase 9)
- CALM3 (calmodulin 3)
- CCNA2 (cyclin A2)
- CDC25A (cell division cycle 25A)
- CDK1 (cyclin dependent kinase 1)
- CHD1L (chromodomain helicase DNA binding protein 1 like)
- COL4A2 (collagen type IV alpha 2 chain)
- COL6A1 (collagen type VI alpha 1 chain)
- CTSH (cathepsin H)
- CXCL14 (C-X-C motif chemokine ligand 14)
- DDX3Y (DEAD-box helicase 3 Y-linked)
- DKK1 (dickkopf Wnt signaling pathway inhibitor 1)
- ECPAS (Ecm29 proteasome adaptor and scaffold)
- EIF1AY (eukaryotic translation initiation factor 1A Y-linked)
- EIF5A (eukaryotic translation initiation factor 5A)
- ELP1 (elongator acetyltransferase complex subunit 1)
- ERBB2 (erb-b2 receptor tyrosine kinase 2)
- ESR1 (estrogen receptor 1)
- FASN (fatty acid synthase)
- FGFR2 (fibroblast growth factor receptor 2)
- FGFR3 (fibroblast growth factor receptor 3)
- FOSL1 (FOS like 1, AP-1 transcription factor subunit)
- GINS2 (GINS complex subunit 2)
- HMGA2 (high mobility group AT-hook 2)
- HMGB3 (high mobility group box 3)
- HOPX (HOP homeobox)
- IGFBP5 (insulin like growth factor binding protein 5)
- IRAG2 (inositol 1,4,5-triphosphate receptor associated 2)
- IRAK1 (interleukin 1 receptor associated kinase 1)
- KCNE4 (potassium voltage-gated channel subfamily E regulatory subunit 4)
- KDM5D (lysine demethylase 5D)
- KRT15 (keratin 15)
- LAMP3 (lysosome associated membrane protein 3)
- MAD2L1 (mitotic arrest deficient 2 like 1)
- MRPS16 (mitochondrial ribosomal protein S16)
- MSLN (mesothelin)
- NID1 (nidogen 1)
- NR1H2 (nuclear receptor subfamily 1 group H member 2)
- NSD2 (nuclear receptor binding SET domain protein 2)
- OBSL1 (obscurin like cytoskeletal adaptor 1)
- PCLAF (PCNA clamp associated factor)
- PLIN2 (perilipin 2)
- PLK1 (polo like kinase 1)
- POLE2 (DNA polymerase epsilon 2, accessory subunit)
- PPIF (peptidylprolyl isomerase F)
- PUF60 (poly(U) binding splicing factor 60)
- PXMP2 (peroxisomal membrane protein 2)
- RELN (reelin)
- RPS4Y1 (ribosomal protein S4 Y-linked 1)
- S100A8 (S100 calcium binding protein A8)
- SCEL (sciellin)
- SERPINB2 (serpin family B member 2)
- SLC27A2 (solute carrier family 27 member 2)
- SLC5A6 (solute carrier family 5 member 6)
- SRSF11 (serine and arginine rich splicing factor 11)
- TLCD3A (TLC domain containing 3A)
- TP53 (tumor protein p53)
- TPX2 (TPX2 microtubule nucleation factor)
- TXNDC9 (thioredoxin domain containing 9)
- UBE2C (ubiquitin conjugating enzyme E2 C)
